NUPR1
Homo sapiens, Harmonizome dataset LINCS L1000 CMAP CRISPR Knockout Consensus Signatures

nuclear protein, transcriptional regulator, 1.  (NCBI Entrez Gene Database, 26471)

Link: https://ncbi.nlm.nih.gov/gene/26471
Set type: gene perturbation
Association: gene-gene associations by differential expression of gene A following perturbation of gene B
Measurement: gene expression by L1000 assay

Increased expression (250):
SLC16A1, IFITM2, FABP7, BCHE, PGAM1, FABP1, CFI, CAV1, CHEK2, IFITM3, ASS1, MT1E, CASP10, XPO7, AOC1, IFITM1, PNMA2, HERC5, SNX7, ENO2, PLBD1, NUSAP1, SLC39A14, COL6A2, IFIT1,
IGFBP5, PFKL, PCOLCE2, AK4, PTCH1, COL6A1, PRUNE2, IFI44, FCGBP, CCL20, ARG1, LYPD1, IFI44L, MX1, PKM, DEFB1, SLC2A5, IFIT2, EIF5A, LCP2, SCRG1, MXRA7, RBPJ, OLFM4, TSPAN7,
LCN2, HILPDA, CEACAM1, PITX3, PSAT1, RHOB, FAR2, CD74, ARHGEF10, IFI27, CRYBG3, SNCA, LGALS3BP, PTPRO, ALDH4A1, HSP90AA1, MCM6, RNF130, NRN1, STOM, NCAM1, CBS, FHL1, ALDH1A3, TUBB2A,
BNC2, WWTR1, OLFML3, CX3CR1, CES1, ADGRA3, OASL, C1R, IFIT5, AKAP12, MT1HL1, BHMT2, GLO1, LAPTM5, OXA1L, MMP8, GPX3, GNAS, CCL4, IFIT3, ORM1, PCNA, GLDC, DIPK1A, CAPG,
TYMS, MT1G, ENPEP, XAF1, CDH6, FXYD6, ZDHHC6, MAOB, C14orf132, ODC1, RNF167, SLC6A8, BIN1, VCAM1, POPDC3, MT2A, MT1M, ADH5, IFI6, STAT3, MT1X, ZCCHC24, GPM6B, IFI16, ITSN1,
CDC14B, PRKD3, PRR5, CRYAB, OAS2, APOC2, DENND2B, GPI, PLA2G2A, PBLD, LGALS1, CDC20, SLC2A3, CAPN2, TUBB2B, ODAM, CDO1, PI3, CASP1, DOK5, RXRA, LAMA4, C1QL1, TYRP1, FERRY3,
TNFSF10, MPDZ, EXTL2, PTPRZ1, MXI1, CNN3, CSRP2, MT1H, JPT1, REG3A, ADD3, ZNF423, OCRL, HSPA2, ANK2, ALPK3, ADAMTS5, SH3BGRL3, CCND2, ZIC1, ATP10B, XCL1, LAMB1, LOX, SLC3A1,
TGFB1, SERPINA7, MOXD1, RSAD2, CDA, BLM, PLS3, RNASET2, P4HA1, TIMM22, NKG7, SUSD5, SPRED2, ISG15, RCAN1, IARS1, HSPA12A, COL9A2, ALDH8A1, ME2, WASHC4, ALDH7A1, TMEM176B, PLIN2, DNTT,
GPX1, PGGHG, CTH, ADGRG6, KIF21B, DCXR, AFM, C1S, OAS1, TMEM45A, PDE4B, LRP4, LST1, ADGRL3, C9, TTC38, BMP2, TMEM176A, IGFBP1, IL1RAP, ETV5, COG2, COL1A2, MCM5, NUDT4,
COPS7A, CDH2, NES, CXCL1, RAC2, FCER1G, GATD3, GAP43, JRKL, NHS, HMGB1, ALOX5AP, DPYS, SELENOW, CEACAM8, IGFBP6, FCGR3B, NR1H4, PHB2, KCNJ8, GLG1, DEFA5, TBC1D16, HMGCS1, CHST15

Decreased expression (249):
MAP7, SSBP2, KRT7, AMIGO2, TM4SF1, IKBKE, CCL19, HOPX, EPCAM, AGR2, GREM1, TCIM, HOXC6, MAP3K5, TACSTD2, MLPH, CLU, OPN3, SCGB2A1, WDR7, LXN, RAB25, TOX3, CPA3, FABP4,
LY75, PLPP2, CD52, SPINK2, KRT8, CD36, GALNT3, CYP4B1, ADAM28, S100A8, CD55, TBX3, TSPAN13, CDS1, KYNU, TFF3, NTS, ZNF652, CHGB, GALNT7, DOCK9, DNAJC12, ERMP1, RTN1, IL20RA,
BASP1, SLC39A8, PERP, ICA1, GNG11, PPL, SCGB2A2, TSC22D1, ALDH1A1, LEF1, RGS13, TPD52L1, PSCA, ESRP1, SCGB1D2, RRS1, HLA-DMB, KRT17, MYO6, PMP22, ENTPD3, GRIA2, FZD10, BTBD3, TFF1,
COG7, CCNA2, S100A9, SERPINB5, SPINT1, PLA2G7, GALC, CLDN4, C3orf52, ZNF83, ETS2, NPY1R, KRT19, SYT1, VLDLR, UPK1B, F5, DCLK1, S100P, CD59, ACSL1, ZDHHC11, NEBL, QPCT, UXT,
ATP8A1, EPB41L4B, CYB5R1, TAGLN, LIMCH1, ATP2B1, GRHL2, IRF6, CLDN7, CSTA, AP1M2, ALCAM, PLXNC1, CXCL13, CDH1, MPO, CPB1, H2BC5, PTPRM, CXCL9, TPPP3, MANSC1, CARTPT, NPEPL1, KRT23,
RAB11FIP1, MYH11, NNMT, ESR1, CCNA1, PAX5, CRISP3, PHACTR2, GABRP, NTRK2, TESC, AHR, SPINT2, COL10A1, CHST1, TOB1, MS4A1, KRT18, ATP6V1D, PEG10, CYTIP, NEFH, DSP, ZNF185, CST1,
MGST2, LAMB3, PLK1, POU2AF1, TFRC, TRPS1, APLP2, H2AC8, CHGA, ABCG1, ARNT2, GCH1, SPAG1, ABCA3, MBD2, FKBP4, LMCD1, LDOC1, CD27, SAT1, HEBP2, LYZ, CCNG2, SH3YL1, SYNGR3,
MICAL2, AREG, FTH1, CRIP1, RAI2, MOB4, HSPA4, USP7, SLC16A6, BTG1, PIK3IP1, ADRA2A, ACTA2, CCN2, PRSS8, PLCB4, LRP2, KRT81, CLEC7A, CYTH1, BEX4, SELENOP, MEIS1, CGA, PTPN13,
PIR, ARHGEF40, ELF5, H2BC21, CYFIP2, MB, CYB5A, IL7R, TNNT1, NUPR1, MIR22HG, CEACAM5, KRT15, GTF2H5, TESMIN, DBH, HPGD, TMED3, P4HTM, SPAG6, C1orf116, IPCEF1, CD40, RNF6, PPP4C,
SCGB1A1, SERPINB9, MREG, COL15A1, PTGS2, STEAP4, DEPTOR, MPZL2, TAP1, MKNK2, AQP3, HSPA1A, TMBIM4, ERG, AGTR1, ADAMDEC1, ADGRF5, MARCKSL1, VPS4B, WWOX, UCP2, MCF2L, WEE1, HMGCS2
